Gene set: CPC007 A375 24H-BRD-K89009594-10.0
Species: Homo sapiens
Database: Enrichr library LINCS L1000 Chem Pert
Set type: genes differentially expressed after treatment with a drug or compound
Resource: https://clue.io/

Up-regulated or higher (60):
CCL18, HMG20B, ODR4, TBC1D1, KCNJ12, TALDO1, ANK1, INO80B, ARHGAP26, ATXN2L, KCNQ2, SNTB2, AFF1, COMT, RAD50, KLHL27, ABCA5, OSBPL7, RPS6KB1, HUS1, PVR, TANC2, ACD, ABR, PSG3,
CCL19, KIR3DL1, CLEC1B, ALDH9A1, XPNPEP2, TLR5, HDC, HFE, CCND2, MAPKBP1, ZNF148, HUNK, HNRNPH2, LOXL2, TAF1A, IDS, FMO2, IMPG1, NR2E3, PRNP, C14orf93, ABI2, WASHC3, IDUA, ACTB,
DCAF11, FAM120A, EPHX2, PGAM1, KDM3A, TM2D3, HLF, ALDOA, RAD9A, ITCH

Down-regulated or lower (35):
AAGAB, ACSBG1, AKT1, AKTIP, AP3S2, APRT, AQP1, ARFRP1, ARHGAP28, ARHGAP33, ATG3, BID, BLOC1S1, C2, CCZ1, CD33, CD3E, CDK10, CDKN2D, CEP164, CEP57, CLEC7A, CTRB2, ECEL1, EIF5A,
HESX1, HTR2C, HTR3A, IFT74, KLK13, LAMP5, NPRL3, PCM1, PPP2R5A, SPINK2
